# Genes Changed In Human Asymptomatic HD BA9 Vs HD Caudate GSE129473

Organism: Mus musculus
Source: Enrichr library HDSigDB Mouse 2021
Set type: gene signatures collected for Huntington's disease research
Resource: https://www.hdinhd.org/

Genes (1368):
Aacs, Aak1, Aatk, Abca1, Abcc12, Abcc8, Abcg4, Abcg8, Abhd1, Abi3bp, Abra, Acaa2, Acap1, Acp5, Acsbg1, Acsm5, Acta2, Actg2, Adam11, Adam12, Adam19, Adam32, Adap1, Adcy1, Adcyap1,
Adgra1, Adgrg3, Adgrv1, Adora2a, Adprhl1, Adra1b, Adra1d, Adra2a, Adra2c, Adtrp, Aff2, Afp, Agbl1, Agrn, Agt, Ahcyl1, Ahnak2, Ahrr, Akain1, Aldh1l1, Aldh4a1, Aldh8a1, Alkal2, Alpk1, Ambn,
Amph, Ank1, Ankfn1, Ankrd24, Ankrd34b, Ano3, Ano6, Anp32e, Anxa5, Anxa8, Aoah, Ap3b2, Apba2, Apoc1, Apoc2l, Apoe, Apol6, Aqp1, Aqp5, Aqp9, Arhgap28, Arhgap31, Arhgdig, Arhgef19, Arhgef25,
Arhgef26, Arhgef28, Arhgef3, Arhgef5, Arl15, Arl4c, Armc3, Arpp21, Asb2, Asb4, Asns, Aspn, Asxl3, Atp10d, Atp11c, Atp2a3, Atp6v1g2, Atp8b1, Atrnl1, Atxn7l3, Aunip, Auts2, AW551984, B3galt5, B4galnt3,
Baiap2l2, Barx2, Basp1, Bcap29, Bdnf, Bean1, Bend5, Bend6, Bhlha9, Bhlhe22, Bhmt1b, Bhmt2, Bicdl1, Bicdl2, Bin2, Bmerb1, Bmp3, Bmp6, Bnip5, Bpi, Brinp2, Brs3, Brsk2, Bspry, Bst1,
Btbd3, Btc, Btn2a2, C1ql3, C1qtnf3, C1qtnf9, C2, C2cd4c, C3, C4b, C7, Cables1, Cabp1, Cabyr, Cachd1, Cacna1f, Cacna1g, Cacna1h, Cacna1i, Cacnb3, Cacng4, Cacng7, Cadps2, Calb1, Calhm1,
Camk2a, Camk2d, Camk2n1, Camkk2, Camsap3, Card6, Carhsp1, Cartpt, Casq1, Cav1, Cbln1, Cbln2, Ccdc136, Ccdc177, Ccdc194, Ccdc3, Ccdc68, Ccdc80, Ccdc85a, Ccdc88c, Cck, Cckbr, Ccn6, Ccnd2, Cd101,
Cd109, Cd48, Cd6, Cdc14a, Cdc42ep4, Cdc42se2, Cdc50b, Cdca5, Cdh10, Cdh13, Cdh22, Cdin1, Cdk14, Cdk16, Cdk18, Cdkl1, Cdkn2b, Cdrt4, Ceacam2, Celf6, Cenpf, Cerkl, Cfap100, Cfap206, Cfap300,
Cfap52, Cflar, Cgas, Chat, Chd5, Chga, Chn1, Chodl, Chrd, Chrm3, Chrna2, Chrna3, Chrna4, Chrna7, Chst1, Chst8, Cimap3, Cldn16, Cldn4, Clmp, Clstn1, Clstn2, Cnfn, Cngb1, Cngb3,
Cnih3, Cnmd, Cnn3, Cnrip1, Cntn3, Cntn4, Cntn5, Cntn6, Cntnap1, Cntnap3, Coch, Col14a1, Col17a1, Col1a1, Col1a2, Col20a1, Col22a1, Col23a1, Col26a1, Col5a2, Col8a1, Copz2, Cort, Cp, Cpeb1,
Cpeb3, Cpne4, Cpne7, Cpne9, Crabp1, Creb3l1, Creb3l3, Creg2, Crhbp, Crhr1, Crtac1, Csf1, Csf2rb2, Csf3r, Ctbs, Ctxn3, Cux2, Cxcl3, Cxcr1, Cxcr2, Cxxc5, Cybrd1, Cyp11a1, Cyp1b1, Cyp26b1,
Dab1, Dact2, Dact3, Dagla, Dbndd1, Dcaf6, Dcbld1, Dclk3, Ddc, Ddit4l, Ddo, Defa31, Dennd2d, Depdc5, Depp1, Dgat2, Dgkh, Dgkk, Dgkz, Dhrs3, Dhrs7c, Dio3os, Diras1, Diras2, Disp1,
Dlc1, Dlec1, Dlx5, Dlx6, Dmgdh, Dmrt3, Dmrta1, Dnai1, Dnajb4, Dnajc5g, Dnm1, Doc2a, Dock11, Dpp10, Dpp4, Drc7, Drd1, Drd2, Drd3, Dsc1, Dsg3, Dtnbp1, Ebf2, Ece2, Ecel1,
Eci3, Ecm1, Ecrg4, Eef1a1, Efemp1, Efhd2, Efna5, Egflam, Ehd3, Eif4e1b, Elavl2, Elavl4, Elf1, Elk3, Elovl6, Emilin1, Emilin3, Eml6, Emx1, Emx2os, Enc1, Enthd1, Epb41l3, Epcam, Epdr1,
Epha3, Epha4, Epha5, Ephx1, Ephx2, Epn3, Eps8, Erbb2, Ermap, Etnppl, Evc2, Evi2, Exoc3l2, Extl1, Eya1, Eya2, F2rl1, F3, Fabp3, Fabp6, Fabp7, Fads2, Fam114a1, Fam131b, Fam162b,
Fam163b, Fam171a2, Fam20a, Fam217b, Fam3c, Fam81a, Fas, Fat1, Fat2, Fbln5, Fbln7, Fbxo27, Fbxo40, Fbxw7, Fcgr2b, Fcgrt, Fev, Fezf1, Fezf2, Ffar2, Ffar4, Fgf2, Fgf5, Fgf9, Fhdc1,
Fhl2, Fhod3, Flt3, Fmn1, Fmo2, Fmod, Fn1, Fnbp1l, Fndc3b, Foxb1, Foxd4, Foxo1, Frem1, Frem3, Frs3, Fsd1, Fut1, Fut10, Fxyd6, Fxyd7, Fyb2, Fzd7, Gabbr2, Gabra3, Gal,
Galnt14, Galnt9, Galntl5, Garnl3, Gbx2, Gdf7, Gem, Gfod1, Gfra1, Gfra2, Ggt7, Gins3, Gli2, Glp1r, Glra3, Glud1, Gmnn, Gmpr, Gna12, Gnal, Gnas, Gnaz, Gng12, Gng13, Gng2,
Gng5, Gng7, Gnrh1, Golt1a, Gpc5, Gpr137b, Gpr139, Gpr143, Gpr149, Gpr153, Gpr162, Gpr22, Gpr26, Gpr6, Gpr68, Gpr75, Gpr88, Gprc5c, Gprin1, Gpsm1, Gpt2, Gpx3, Grb14, Grhl3, Gria4,
Grik1, Grik3, Grin2a, Grin3a, Grip2, Grk2, Grk3, Grm1, Grm2, Grm4, Grp, Gstm2, Gstm7, Guca1a, Haao, Hand1, Hand2, Hap1, Hapln4, Hcar2, Hcn1, Hdac9, Hdc, Hdgfl1, Hebp1,
Hecw1, Hey2, Heyl, Hhex, Hif1a, Hk3, Hkdc1, Hlf, Hmgcr, Hmgcs1, Hmox1, Hnf4a, Hoxa10, Hoxa11, Hoxc10, Hp, Hpca, Hpcal1, Hr, Hrh3, Hrk, Hs3st2, Hs3st4, Hs6st3, Hsd17b13,
Hspb3, Hspb6, Htr1a, Htr1b, Htr1d, Htr2a, Htr2c, Htr3b, Htr7, Hvcn1, Id2, Idnk, Ifitm10, Igf2bp2, Igfbpl1, Iglon5, Igsf1, Igsf21, Igsf5, Igsf9b, Il12rb2, Il13ra1, Il17ra, Il18rap, Il1r1,
Il1r2, Il1rapl2, Il2rg, Il33, Ildr2, Inhbb, Inka2, Inpp5j, Insrr, Ipcef1, Iqsec1, Iqsec3, Irag1, Irx1, Irx3, Irx6, Isl1, Islr, Ism2, Itga9, Itgb1, Itgb4, Itgb5, Itgb7, Itih2,
Itk, Itm2c, Jaml, Kalrn, Kcna2, Kcnab3, Kcnb2, Kcnc1, Kcnc2, Kcnc3, Kcnc4, Kcnh3, Kcnh5, Kcnip2, Kcnip3, Kcnj1, Kcnj15, Kcnj3, Kcnj6, Kcnj9, Kcnk12, Kcnk9, Kcnmb2, Kcnmb4, Kcnn1,
Kcnn2, Kcnn3, Kcns1, Kcns2, Kcnt1, Kcnt2, Kcnv1, Kctd11, Kctd4, Khdrbs3, Kl, Klc1, Klc2, Klf5, Klhl13, Klhl14, Klhl38, Klk5, Klk7, Kmo, Kndc1, Kng2, Kprp, Kremen1, Krt14,
Krt17, Krt33a, Krt81, Krt83, Krt86, Lamc1, Lamc2, Lamp5, Lancl3, Lap3, Lats2, Lbhd2, Lcn15, Lcn8, Ldb2, Leprot, Lhfpl1, Lhx8, Lilra5, Limk1, Limk2, Lin7a, Lingo1, Lingo3, Litaf,
Lix1, Lmo4, Lmod1, Lpl, Lrat, Lrfn1, Lrfn2, Lrfn4, Lrfn5, Lrmda, Lrp10, Lrrc10b, Lrrc2, Lrrc3, Lrrc38, Lrrc39, Lrrc4, Lrrc43, Lrrk1, Lsm11, Ltbp2, Ltf, Ly6d, Ly75, Lynx1,
Lypd1, Lypd8, Madd, Mael, Malrd1, Mamdc2, Maml2, Man1c1, Manf, Maob, Map1b, Map3k14, Map3k5, Map4k2, Map7d3, Mapk10, Mapk4, Mapk8, Marchf3, Mas1, Mast1, Mat1a, Mb21d2, Mchr1, Mdfi,
Mef2c, Mei1, Mei4, Meis2, Meis3, Met, Mettl21c, Mfap4, Mfsd2b, Mgam, Mgp, Mgst1, Mia2, Miat, Mid1, Mkx, Mlc1, Mlip, Mlxipl, Mme, Mmp14, Mmp2, Mmp25, Mmp9, Mn1,
Mob3b, Mpnd, Mpped1, Mpzl3, Mr1, Mrc2, Mro, Mroh1, Msmo1, Msn, Msrb1, Mtcl1, Mtx2, Myb, Mybpc2, Mybph, Mybphl, Myd88, Myh11, Myh7b, Myl9, Mylk3, Myo16, Myo3a, Myo5b,
Myom2, Myoz1, Myrip, N4bp3, Nanos3, Ncald, Ncf2, Necab3, Nectin1, Nectin3, Nefh, Nek2, Nek6, Nell1, Nell2, Neurl1b, Neurod1, Neurod2, Neurod6, Nexn, Nfatc1, Nfatc2, Nfe2, Ngb, Nhlh1,
Nhsl1, Niban1, Nid1, Ninl, Nipal2, Nkain2, Nkain4, Nkd2, Nkg7, Nkx2-1, Nlk, Nmi, Nos1ap, Nova1, Npas1, Npc2, Npl, Npm2, Npm3, Nppa, Nppb, Nptx1, Nptxr, Nqo1, Nr1i3,
Nrep, Nrn1, Nrp2, Nrxn1, Nrxn2, Nsmf, Nt5dc3, Ntn1, Ntng1, Ntng2, Ntrk1, Ntsr2, Nuak1, Nucb2, Nudt17, Nudt4, Nwd2, Obscn, Ogn, Olah, Olfm1, Onecut2, Opcml, Opn3, Opn4,
Osbpl10, Osbpl11, Osbpl1a, Osbpl3, Osgin1, Osr1, Otof, Otogl, Ovol2, Oxr1, Oxtr, P2rx2, P2rx6, P4ha1, Pabpc1l, Pah, Pak1, Palld, Pank1, Panx2, Pappa2, Paqr4, Pard3, Pask, Pawr,
Pax7, Pbx3, Pbxip1, Pcare, Pcdh19, Pcdh7, Pcdha5, Pcdhga10, Pcdhga11, Pcdhga12, Pcdhgb6, Pcp4, Pcp4l1, Pcsk1, Pdcd1lg2, Pde1a, Pde3a, Pde7b, Pde8b, Pde9a, Pdgfrl, Pdia2, Pdlim3, Pdlim5, Pdpn,
Pdyn, Pdzrn4, Penk, Pex5l, Pgf, Pgp, Phex, Phf21b, Phka1, Phkg1, Phospho1, Pik3c2g, Pik3ip1, Pik3r1, Pinlyp, Pip4k2c, Pip5k1b, Pip5k1c, Pip5kl1, Pkd1, Pkd2l1, Pkdcc, Pknox2, Pkp1, Pkp3,
Plbd1, Plch2, Plcxd3, Plekhd1, Plekho2, Plg, Plin4, Plpp7, Pls1, Pltp, Plxna1, Pmepa1, Pnldc1, Pnma3, Pnmt, Podnl1, Pon2, Pon3, Popdc3, Postn, Pou3f4, Pou4f1, Pou6f2, Ppef1, Ppfia3,
Ppfibp1, Ppl, Ppm1e, Ppm1h, Ppp1r14c, Ppp1r1a, Ppp1r1b, Prcd, Prdm8, Prdx4, Prep, Prkag3, Prkar1b, Prkce, Prkch, Prkg2, Prlr, Prok2, Prrg4, Prss12, Prss16, Prss3l, Psmg3, Pter, Ptger3,
Pth2r, Ptpn3, Ptpn4, Ptpn5, Ptpn7, Ptprk, Ptprt, Ptpru, Pvalb, Pwwp3b, Pygl, Qpct, Qtman, R3hdm1, Rab15, Rab27a, Rab33a, Rab34, Rab37, Rab6b, Rac3, Rad51ap2, Ranbp17, Rap1gap2, Rapsn,
Rarres2, Rasd2, Rasgrf1, Rasgrf2, Rasl10a, Rasl11b, Rasl12, Rbbp8nl, Rbfox3, Rbpms, Rcn1, Rdh10, Renbp, Rerg, Resp18, Ret, Retn, Retreg1, Rftn1, Rfx2, Rfx4, Rgs14, Rgs20, Rgs22, Rgs4,
Rgs6, Rgs8, Rgs9, Rhbdl1, Rhbdl3, Rhebl1, Rhobtb1, Rhoc, Rhpn2, Ric8b, Rimbp2, Rims1, Rims3, Rin2, Rnd2, Rnf182, Rnf212, Rorc, Ros1, Rprm, Rps27, Rspo2, Rspo3, Rspo4, Rtbdn,
Rtkn2, Rtn3, Rtn4r, Rtn4rl1, Rtn4rl2, Rtp1, Rundc3a, Rusc1, Rxfp1, Rxfp2, Rxrg, Sag, Sall2, Satb1, Satb2, Sbf1, Sbk1, Sbsn, Sc5d, Scara3, Scn1b, Scn3b, Scrt1, Scrt2, Sctr,
Sdc2, Sdc4, Sdr16c5, Sdr42e1, Sds, Sec14l5, Sec16b, Selenbp1, Sell, Sema3c, Sema4f, Sema5b, Sema7a, Septin6, Serpina5, Serpind1, Serpinf1, Serpini1, Serpini2, Sertm1, Sez6l, Sfrp2, Sfrp4, Sft2d2, Sftpa1,
Sgcg, Sh2d3c, Sh3bp2, Sh3gl2, Sh3glb2, Sh3rf2, Shank1, Shd, She, Shisa2, Shisa3, Shisa8, Shisal2b, Shroom2, Sidt1, Siglecl2, Sin3b, Sir2l1, Six3, Six6, Slc14a1, Slc17a6, Slc17a7, Slc1a4, Slc1a5,
Slc22a14, Slc22a6, Slc25a22, Slc25a30, Slc26a4, Slc27a2, Slc2a6, Slc30a3, Slc35d2, Slc35d3, Slc37a2, Slc38a8, Slc39a4, Slc43a3, Slc44a3, Slc44a5, Slc45a4, Slc46a2, Slc4a8, Slc5a11, Slc60a1, Slc67a1, Slc6a17, Slc6a7, Slc7a7,
Slc8a2, Slc9a7, Slco4c1, Slf1, Slit1, Slit2, Slitrk1, Slitrk4, Slx4ip, Smim11, Smoc2, Smox, Smyd1, Smyd2, Snap23, Snap91, Sncaip, Sncb, Snx10, Socs3, Sohlh1, Sorbs1, Sostdc1, Sowahb, Sox9,
Sp8, Spag6l, Sparc, Spata13, Spats2, Spef1, Spmap2, Spmip1, Spmip7, Spocd1, Spock1, Spon1, Sptbn4, Sptlc3, Sptssb, Srcin1, Srgap1, Srgap3, Srrm4, Ssbp3, Ssc5d, Sstr1, Sstr3, St3gal6, St6gal2,
St6galnac2, St8sia5, Stac, Stac2, Steap4, Stk26, Stk32a, Stmn1, Stmn2, Stom, Ston2, Strip1, Strip2, Strit1, Stx19, Stx1a, Sult1b1, Sult4a1, Susd2, Susd5, Sv2b, Sv2c, Syn1, Sync, Syndig1,
Syndig1l, Syngr1, Syngr3, Synj2, Syp, Syt1, Syt13, Sytl2, Sytl4, Sytl5, Tac1, Tafa1, Tafa2, Tagln, Tapbpl, Tbc1d10c, Tbc1d16, Tbc1d24, Tbkbp1, Tbl1x, Tbr1, Tc2n, Tdo2, Tdrd12, Tert,
Tespa1, Tex15, Tfr2, Tgfbr2, Tgfbr3, Tgfbr3l, Th, Thbs4, Themis, Thra, Thrb, Timp1, Timp3, Timp4, Tinag, Tlcd3b, Tlr4, Tlr5, Tm2d3, Tm6sf1, Tmbim1, Tmc3, Tmco4, Tmeff2, Tmem100,
Tmem108, Tmem151b, Tmem158, Tmem164, Tmem169, Tmem176a, Tmem191, Tmem200a, Tmem200b, Tmem200c, Tmem220, Tmem221, Tmem233, Tmem255a, Tmem266, Tmem268, Tmem45a, Tmem65, Tmem91, Tmprss3, Tmprss6, Tmtc1, Tnfaip2, Tnfaip8l1, Tnfrsf10b,
Tnfrsf18, Tnfrsf1a, Tnfrsf8, Tnfsf13, Tnfsf14, Tnk1, Tnni3k, Tnnt2, Tollip, Tox, Tox2, Tpd52l1, Tppp, Traf3ip2, Trhde, Trib3, Trim16, Trim21, Trim3, Trim36, Trim54, Trim61, Trip13, Trip6, Tro,
Trpa1, Trpc5, Trps1, Trpv6, Try5, Tshz2, Tshz3, Tspan5, Ttbk2, Ttc22, Ttc39c, Ttc9b, Tuba1a, Tuba1b, Tuba4a, Tubb2a, Tubb2b, Txnrd1, Tyrp1, Ubap1l, Ube2e2, Ube2ql1, Unc5a, Upk1b, Usp43,
Utrn, Uts2r, Vamp1, Vamp5, Vax1, Vcam1, Vim, Vip, Vipr2, Vnn1, Vsnl1, Vstm2b, Vstm2l, Vstm5, Vwa3a, Vwa5b2, Vwc2l, Vxn, Wdr49, Wdr93, Wfikkn2, Wfs1, Wnt2, Wnt6, Wnt9a,
Wt1, Wwtr1, Xylt1, Yap1, Ybx2, Ypel1, Ypel4, Ywhah, Zbbx, Zbtb7c, Zc3h12c, Zc3hav1, Zdhhc14, Zdhhc22, Zfhx2, Zfhx3, Zfp36l1, Zmynd10

Study: GSE129473
